Organism: Homo sapiens
Source: Enrichr library Gene Perturbations from GEO
Set type: genes differentially expressed after knockdown, knockout, mutation or overexpression of the named gene
Resource: http://www.ncbi.nlm.nih.gov/geo/

Up-regulated or higher (224):
TMEM138, SERPINB1, ST6GALNAC5, IFITM3, NIBAN1, CRCT1, HMGA2, KRT14, CAVIN3, POLR3F, SPRR2F, PTHLH, CTNNBL1, ETS1, PLAU, AFAP1L2, TPX2, RAI14, FLI1, MT1F, CDCA5, PRSS3, IL1B, RFTN1, FOSL1,
TPM3P9, RPS23, IRF6, MOB3B, EHD4, CDA, SLC2A6, PGF, SLFN11, SLC35E3, SFN, ADAMTS1, KRT6B, RGS2, ANXA8L1, CKAP2L, KRT5, AUTS2, SNAI2, MIR503HG, FGFBP1, TMEM263, MAOA, ST3GAL5, SLC31A2,
PCSK9, SNCA, F2RL1, IL13RA2, GALNT5, DSN1, ZBED2, AURKA, LYLDT1, SNRPB2, ERAP2, SNAR-A1, ISG15, LHFPL6, FST, E2F7, FLRT2, TMEM156, MAP3K7CL, PKP1, PLP2, DCBLD2, PRXL2C, SLC35G2, RIN2,
ARMCX6, SOX15, FRMD4A, GSDME, ADAM19, FBN2, MMP10, HCLS1, NXN, TINAGL1, FAT2, BORA, GJA1, SPHK1, KRT6A, COL7A1, IL24, NT5DC2, FEZ1, BCAT1, ANTXR2, TCEAL8, CSRP2, ANO1, SERPINB2,
INKA1, LIMA1, CCND2, PRSS23, SACK1D, TUBB2A, S100A2, THBS1, SLC2A3, KIZ, PGM3, CMTM7, MANCR, CDKN2A, FKBP11, CCNA1, SH2B3, CSF3, HS3ST1, CCN6, CEMIP2, MARCHF4, LPAR1, KDELR3, FOXD1,
MTSS1, ISG20, COL17A1, HES2, DPYSL3, SHROOM2, NXT1, IGFL1, UAP1, TCEAL3, TAGLN3, PROCR, ARHGDIB, CYGB, CDC20, RTTN, ENTPD3, TEX30, TPST2, TP63, UCA1, KCTD12, DKK3, F3, NLRP3,
SRPX, ARHGEF35, HAS3, KIF14, CDCA8, ITGA2, MED8, LGALSL, CIBAR1, ARHGAP22, ETS2, ABCA1, EFNB1, DKK1, CTNNAL1, IFT25, RAB38, MAMDC2, CYP27B1, MIR646HG, TSPAN5, CSTF2, IGFBP7, DLL1, GSTT1,
SOCS2, IL1A, HS3ST2, LPXN, JAG1, NRCAM, GSPT2, CARD10, WNT7A, TBC1D2, TPST1, TUBB6, FERMT1, CCN1, SOX7, DNTTIP1, CNTNAP2, THY1, MT1X, UGCG, SFTA1P, LPAR3, PLCH2, XRN2, SPARC,
GNA15, TFPI2, SYK, C1orf74, RPS6KA4, KRT6C, GADD45A, ABCC4, ACER3, AXL, VIM, MED10, IL36G, TGFA, PRSS2, MT1G, ARTN, MMP1, MTAP, TCEAL9, TNFRSF6B, FBXO6, RNASE7, NUDT11

Down-regulated or lower (376):
ABCB6, ABCC2, ABCC3, ABLIM3, ACAA2, ACKR3, ACOX2, ACSL1, ACTA2, ACY1, AIF1L, AKR1B1, AKR1B10, AKR1B15, AKR1C2, AKR1C3, AKR1C4, ALDH3A1, ALDH3A2, ALDH5A1, ANGPT1, ANKRD33, ANPEP, APRT, ARHGAP32,
ARID5B, ARK2C, ARL14, ASMTL, ASS1, ATOSA, ATP5MK, ATP6V0E2, ATP6V1B1, AZGP1, BAIAP2L2, BAMBI, BCKDHA, BCL6, BCO1, BFAR, BGN, BHLHE41, BIN1, BNIP3L, BSPRY, BTG1, C1QTNF1, C3, C5orf46,
CA2, CA9, CALB2, CAT, CCL20, CD14, CD163L1, CD70, CDC42EP4, CEACAM1, CEBPD, CELSR3, CES1, CFB, CFD, CHCHD10, CHMP1B, CHURC1, CITED2, CKLF, CLCA2, CLCN7, CLDN1, CLDN7, CLDN8,
CLIC3, CMBL, COBL, COL8A1, COX7A1, COXFA4L3, CPVL, CRABP2, CRACDL, CREG1, CRIP1, CSGALNACT1, CST6, CTSD, CTSH, CTXN1, CUEDC2, CXADR, CXXC5, CYB5A, CYBA, CYBRD1, CYFIP2, CYP1A1, CYP1B1,
CYP24A1, CYP4X1, DBNDD1, DCAKD, DDIT4, DDIT4L, DECR1, DECR2, DEFB1, DENND11, DENND2D, DIO2, DNAL4, DYNLT2B, ECH1, ECHDC3, ELF3, ELL3, EPDR1, EPHX1, EPHX4, ERVMER34-1, ETFDH, EVPL, F12,
FABP4, FAM234A, FAP, FBP1, FBXL16, FBXO32, FERMT2, FGF2, FOXA1, FOXQ1, FTH1, FTH1P3, FXYD3, GABRE, GATA3, GBP2, GCHFR, GCLC, GCNT3, GDF15, GDPD3, GFOD2, GLB1L2, GLRB, GLS,
GNE, GPNMB, GPX2, GSE1, GSTK1, H1-2, H2AJ, HBP1, HMGCS2, HOXA10, HOXA5, HOXA9, HOXC13, HS3ST3A1, HS6ST2, HSPA1B, HTATIP2, IDH1, IDH2, IGFBP3, IL17C, IL20RB, IL6, IMPA2, IRF2BPL,
IRX3, IRX5, ITGB2, ITM2C, KCTD13, KCTD20, KIF13B, KLHL24, KLK5, KRCC1, KRT15, KRT24, KRT80, KRTCAP3, KYNU, LAGE3, LAPTM4B, LCN2, LCP1, LEMD1, LGALS7B, LIMCH1, LOC644936, LOC93622, LPL,
LRP3, LXN, LY6E, LYPD3, LYRM1, MAFB, MAN2B2, MANSC1, MAP3K5, MAPK3, MARCKSL1, MBOAT7, MFSD1, MGP, MGST2, MIR100HG, MLLT11, MRM3, MSLN, MSRB1, MSRB2, MUC1, MXD4, MYEOV, MYO5C,
NAMPT, NAT14, NCCRP1, NCOA7, NHERF1, NICN1, NINJ1, NIPSNAP1, NMB, NME3, NME4, NOTCH3, NPEPL1, NQO1, NR1H3, NR4A2, NUP210, NUPR1, OSBP2, OSGIN2, OSR1, OXR1, P3H2, P4HTM, PADI4,
PAM, PAPPA, PCED1B, PCOLCE2, PCSK5, PDGFC, PDK4, PDZK1IP1, PGD, PI3, PIEZO1, PINK1, PIR, PLAAT3, PLAAT4, PLAC8, PLCXD3, PLPP2, PLXDC2, PNLIPRP3, POGLUT3, PROM2, PSCA, PTGES, PTK6,
PTOV1, PXDN, QPCT, RAB26, RAB40B, RAP1GAP, RARRES1, RBM47, REPIN1, RERG, RHBDF1, ROS1, RPL28, RPL34, RRM2B, S100A4, S100A7, S100A8, S100A9, S100P, SAA2, SCARB2, SCARNA9, SCPEP1, SEL1L3,
SEMA3C, SEMA6A, SERPINA3, SERPINB4, SERPINE2, SETD6, SGPP2, SGSM2, SH3PXD2B, SHROOM3, SIDT2, SLC11A2, SLC16A14, SLC16A4, SLC16A5, SLC27A5, SLC33A2, SLC39A8, SLC6A14, SLITRK6, SMIM14, SMIM19, SNCAIP, SOD2, SOX4,
SPTSSA, SQSTM1, SRGN, STC1, SYNE4, TATDN1, TBL1X, TCF25, TCN1, TCTN1, TEAD2, TENT5A, TLR1, TM7SF2, TMC4, TMEM139, TMEM175, TMEM187, TMEM205, TMEM42, TMEM45A, TMT1A, TNFAIP2, TNFRSF11B, TNFSF9,
TNNI2, TNS3, TRAP1, TRAPPC6A, TRIB2, TRIM2, TSKU, TST, TTYH3, TXNIP, TYMP, UBE2D4, UBR5, VASN, VCAN, VGF, VSIG10L, WFDC2, WNT5A, XIST, YPEL3, ZDHHC4, ZFP90, ZFPM1, ZNF428,
ZNF581

Set: CHEK2 KD human GSE54268 sample 694
Study: GSE54268
